Organism: Homo sapiens
Source: Enrichr library HDSigDB Human 2021
Set type: gene signatures collected for Huntington's disease research
Resource: https://www.hdinhd.org/

Genes (24):
ALOX12B, BBX, CDHR1, CPNE7, DSP, GREM1, HTRA4, JPH1, LCT, NEUROD6, NTS, PLK5, PRNP, RGS13, RXRG, SCN9A, SEMA3A, SHMT2, STRIP2, STXBP6, TAFA1, TRPC6, UCMA, WFS1

Set: Genes Changed In Hippocampus Of N171-82Q Mice GSE107613
Study: GSE107613
